RAD51D
Homo sapiens, CM4AI KOLF21J CRISPRi Gene Perturbation Atlas, Harmonizome

Up-regulated genes (230):
ABCA4, ADCY10, ADGB, ADPRH, ADRA2A, AGBL4, AKR1B15, ALLC, ANPEP, APBB3, ARF5, ARHGAP6, ARHGDIB, ARHGEF26, ASB4, ATG7, B3GNT3, B4GALNT1, BFSP2, BMERB1, BMP8A, C15orf62, C21orf58, C3orf38, CCDC83,
CCN3, CD1C, CD5L, CD6, CDC20B, CDHR4, CFAP107, CFAP57, CHRNA6, CIMIP2B, CLEC3A, CLEC4A, CLIP4, CLRN2, CLSTN3, CNTN2, COMT, CORIN, CPO, CSRP1, CSTL1, CTSA, CTSW, CTXN2, CXCL14,
CXCL17, CXCR4, CYB5R3, CYP2D6, CYP4A22, CYSRT1, DAPL1, DEFB134, DEGS2, DGKZ, DIO3, DMTF1, DNAH12, DNAI7, DTHD1, EBI3, EEIG1, EPHB3, ERFL, ETV7, F5, FAH, FAM131C, FAM229A, FBXL8,
FBXO39, FGD1, FGD2, FGR, FIBIN, FOXN4, FRMPD2, FSCN3, GALNT15, GALP, GH2, GPR22, GRAPL, GSG1, GSTT2, H2BC18, H3-5, H3C13, HAS1, HFE, HPGDS, IFI27, IFT70A, IGFL4, IL4I1,
INHBA, IRX5, ITGA11, IZUMO1, KCNA5, KCND3, KLK15, KRTAP5-11, L3MBTL2, LIX1, LMTK2, LOXL4, LRRC24, LRRC56, MMP12, MS4A4E, MT1M, MUC1, MYO16, MYORG, NBPF10, NIF3L1, NKAPL, NOBOX, NOTO,
NPAS4, NPIPA9, NPM2, NRG2, NTRK2, NUTM2B, NXPH3, NYX, OIT3, OPA3, OVOL3, PASD1, PCDHA6, PCDHGA12, PFKFB2, PGM5, PIGZ, PIK3C2G, PLA2G10, PNLIPRP1, PNMA8C, PON3, POTEF, POU4F1, PPBP,
PRB2, PRKAG3, PRSS27, PTCRA, PTGFR, RAB6B, RAG2, RASAL3, RASL12, RBM20, RCCD1, RESP18, RMDN3, RNF222, ROPN1B, RPE65, RPL3L, RPS19, RRH, RSPH10B, RTN4RL1, SAMD15, SAXO4, SEC14L3, SEPTIN12,
SERTM2, SLC16A11, SLC17A1, SLC17A6, SLC28A1, SLC45A2, SLC6A1, SLC6A20, SLC9C2, SMIM41, SOX18, SPAG8, SPATA22, SPDYE10, SPI1, SPX, SQOR, SULT4A1, SYCP2, TACSTD2, TASOR, TBC1D28, TCF21, TEKTL1, TENT5D,
THEMIS, THTPA, TIGD4, TMC3, TMEM273, TMIGD1, TP63, TPRX1, TRIM73, TRMT61B, TRPM5, TRPV3, TSPAN2, TSPAN32, TSPO2, TSSK1B, TTC39B, TTLL2, UNC45B, USP13, VEGFA, VSIG10L2, WDR64, WNT5B, XRCC1,
ZACN, ZEB2, ZNF646, ZNF703, ZZEF1
